Set: CPC014 A375 6H-BRD-U73238814-10.0
Species: Homo sapiens
Database: Enrichr library LINCS L1000 Chem Pert
Set type: genes differentially expressed after treatment with a drug or compound
Resource: https://clue.io/

Up-regulated or higher (43):
ABR, ACAA2, ALDH1A3, ARHGAP12, ATAD2, BCAT2, CIAPIN1, CLN3, COX7A2, COX7B, CTDP1, DSP, ELK4, EMILIN1, EPS8, ERG, FN1, GFPT1, HSPH1, HUNK, IER3IP1, IFI44L, IGLV6-57, ITGB3, LILRB3,
MELK, NAV2, NPBWR2, NPM1, NR2F6, NR4A3, PGAM1, PMP22, PMPCA, PNLIPRP2, PPFIBP2, PPIA, PTK2B, RARB, RPS6KB1, ST3GAL6, TBC1D1, TGM2

Down-regulated or lower (22):
ASAP2, JPT2, CD55, KLHL9, CEP85, RETREG2, ENOPH1, LINC01565, PTPN1, ZNF821, ARHGAP28, ASB4, NOLC1, LPGAT1, BDH2, CDKN2D, CHML, CCNC, AKT1, MICALL1, ERBB3, NOS3
